Gene list: CPC014 A549 24H-wortmannin-10.0
Species: Homo sapiens
Database: Enrichr library LINCS L1000 Chem Pert
Set type: genes differentially expressed after treatment with a drug or compound
Resource: https://clue.io/

Up-regulated or higher (54):
- PPIL2 (peptidylprolyl isomerase like 2)
- SLC26A1 (solute carrier family 26 member 1)
- ATN1 (atrophin 1)
- ASIC2 (acid sensing ion channel subunit 2)
- LAMB4 (laminin subunit beta 4)
- ACAA2 (acetyl-CoA acyltransferase 2)
- DPT (dermatopontin)
- ADA (adenosine deaminase)
- NBR1 (NBR1 autophagy cargo receptor)
- CDV3 (CDV3 homolog)
- MEIS3P1 (Meis homeobox 3 pseudogene 1)
- NIPSNAP1 (nipsnap homolog 1)
- CHD5 (chromodomain helicase DNA binding protein 5)
- DIMT1 (DIM1 rRNA methyltransferase and ribosome maturation factor)
- ALG12 (ALG12 alpha-1,6-mannosyltransferase)
- L1CAM (L1 cell adhesion molecule)
- EHD2 (EH domain containing 2)
- BCKDHB (branched chain keto acid dehydrogenase E1 subunit beta)
- TMT1A (thiol methyltransferase 1A)
- EMG1 (EMG1 N1-specific pseudouridine methyltransferase)
- CASP6 (caspase 6)
- MISP (mitotic spindle positioning)
- ZNF83 (zinc finger protein 83)
- CLASP2 (cytoplasmic linker associated protein 2)
- GYG2 (glycogenin 2)
- CYP2R1 (cytochrome P450 family 2 subfamily R member 1)
- MAP2K2 (mitogen-activated protein kinase kinase 2)
- MT1G (metallothionein 1G)
- PPP2R5D (protein phosphatase 2 regulatory subunit B'delta)
- LOX (lysyl oxidase)
- ULK2 (unc-51 like autophagy activating kinase 2)
- ELP4 (elongator acetyltransferase complex subunit 4)
- LIMCH1 (LIM and calponin homology domains 1)
- LOC220594
- RREB1 (ras responsive element binding protein 1)
- FAM50A (family with sequence similarity 50 member A)
- PACSIN3 (protein kinase C and casein kinase substrate in neurons 3)
- OPRM1 (opioid receptor mu 1)
- FRS2 (fibroblast growth factor receptor substrate 2)
- DR1 (down-regulator of transcription 1)
- CAV2 (caveolin 2)
- JPT2 (Jupiter microtubule associated homolog 2)
- STK10 (serine/threonine kinase 10)
- ASCL1 (achaete-scute family bHLH transcription factor 1)
- KDELR2 (KDEL endoplasmic reticulum protein retention receptor 2)
- ASMTL (acetylserotonin O-methyltransferase like)
- HNRNPA3 (heterogeneous nuclear ribonucleoprotein A3)
- DEXI (Dexi homolog)
- PTPRO (protein tyrosine phosphatase receptor type O)
- CCNA2 (cyclin A2)
- FRZB (frizzled related protein)
- NCR3 (natural cytotoxicity triggering receptor 3)
- ARID1A (AT-rich interaction domain 1A)
- MTMR7 (myotubularin related protein 7)

Down-regulated or lower (43):
- UBE3C (ubiquitin protein ligase E3C)
- ACTN4 (actinin alpha 4)
- AGL (amylo-alpha-1,6-glucosidase and 4-alpha-glucanotransferase)
- LSR (lipolysis stimulated lipoprotein receptor)
- BLK (BLK proto-oncogene, Src family tyrosine kinase)
- DUSP3 (dual specificity phosphatase 3)
- APC2 (APC regulator of Wnt signaling pathway 2)
- STAMBP (STAM binding protein)
- EIF4EBP1 (eukaryotic translation initiation factor 4E binding protein 1)
- FN1 (fibronectin 1)
- MVB12B (multivesicular body subunit 12B)
- UBE2J1 (ubiquitin conjugating enzyme E2 J1)
- BDH2 (3-hydroxybutyrate dehydrogenase 2)
- ASRGL1 (asparaginase and isoaspartyl peptidase 1)
- CDK16 (cyclin dependent kinase 16)
- NSD2 (nuclear receptor binding SET domain protein 2)
- AMD1 (adenosylmethionine decarboxylase 1)
- ACTB (actin beta)
- ATP6V1D (ATPase H+ transporting V1 subunit D)
- YRDC (yrdC N6-threonylcarbamoyltransferase domain containing)
- CES3 (carboxylesterase 3)
- GUCY1A2 (guanylate cyclase 1 soluble subunit alpha 2)
- ADGRE3 (adhesion G protein-coupled receptor E3)
- EED (embryonic ectoderm development)
- CHD9 (chromodomain helicase DNA binding protein 9)
- NPAS2 (neuronal PAS domain protein 2)
- SLC2A6 (solute carrier family 2 member 6)
- FKBP4 (FKBP prolyl isomerase 4)
- SMC4 (structural maintenance of chromosomes 4)
- ATP2A3 (ATPase sarcoplasmic/endoplasmic reticulum Ca2+ transporting 3)
- CDK4 (cyclin dependent kinase 4)
- IRF5 (interferon regulatory factor 5)
- BMP1 (bone morphogenetic protein 1)
- RBM15B (RNA binding motif protein 15B)
- RECK (reversion inducing cysteine rich protein with kazal motifs)
- GFI1B (growth factor independent 1B transcriptional repressor)
- AP1M2 (adaptor related protein complex 1 subunit mu 2)
- HOXA5 (homeobox A5)
- MYL9 (myosin light chain 9)
- LAMA4 (laminin subunit alpha 4)
- HLA-DQB1 (major histocompatibility complex, class II, DQ beta 1)
- AURKA (aurora kinase A)
- EPHA3 (EPH receptor A3)
